Organism: Mus musculus
Source: Enrichr library Gene Perturbations from GEO
Set type: genes differentially expressed after knockdown, knockout, mutation or overexpression of the named gene
Resource: http://www.ncbi.nlm.nih.gov/geo/

Up-regulated or higher (269):
Etnk1, Pdzk1ip1, Adamdec1, Egln3, Chordc1, Depdc1b, Isyna1, Klf11, C1qbp, Exoc5, Mtch1, A030007N12Rik, Nabp1, A030001D16Rik, Foxred1, Mier3, 4732423E21Rik, D2Ertd282e, Pdhb, Emid1, Tmprss13, GM19512, Mtm1, Gbe1, 3830408D07Rik,
Atp2c2, Ehhadh, C230007H23Rik, C030013D06Rik, Fabp3, Nuf2, Zfp422, Cldn2, Slc35g1, Gpr15lg, Ccdc117, Csn2, Ighg2b, Got1, Csn1s2a, Nt5dc2, Melk, Txnip, D1Ertd564e, D17H6S56E-5, Tmem45a, Cks2, Ighg1, Wnt2, Tll1,
B230337E12Rik, C030026M15Rik, Mob1a, Otud6b, Cpt1b, Jpt2, Slc60a2-ps1, A130064L14RIK, Cenpi, Gm4415, Khdrbs3, 2810043O03Rik, Echs1, Fam110a, Cyp2e1, Elapor1, 9130004J05Rik, Hnrnpf, Prnd, Lipm, AA407881, Fam13a, D15Wsu126e, Ucp1, Gm4274,
Angpt1, Ap1m2, Acss2, Prc1, Crispld1, Esco2, Pdha1, Muc15, Fosb, Sgo2a, Iglc3, Lao1, Tedc1, Erdr1x, 130004C03, Ano9, Dnph1, 3110005L21Rik, Fgg, Tubgcp3, Pdk4, Adamts4, Hsd17b12, Adtrp, 2210419D22Rik,
Gm8267, Jchain, AI120166, D430033H22Rik, Tppp, Igh-VJ558, Net1, Mir1949, D14Ertd725e, Hmcn1, Fam20a, A430102J17Rik, Pank1, Cidea, Rnf5, LOC552902, Hunk, Slc25a20, E330018D03RIK, Tfdp1, AU014973, Wap, Cldn7, BB070754, Slc7a7,
6430537I21Rik, Aco2, Hey1, Acot11, A130004G11Rik, D5Wsu152e, Cse1l, Mup7, Filip1l, Cnst, 9530086O07Rik, Ednra, Kcnn4, Ccnb1, Oas3, LOC100504837, Cdca7, Gm16136, Gm2a, Itpka, Hccs, Tmtc2, Tmem64, 4930595D18Rik, Ltf,
Csn1s1, D930017J03Rik, Decr2, Has2, Acsl4, Cd34, Pbk, Clic6, Mapk1ip1l, Itpr1, Ceacam10, Fbl, Emb, C130015C19, Ces1f, C77405, Pdcd5-ps, Slc4a4, Elovl4, Uhrf1, Ccnb1ip1, D330013E07Rik, Ncoa4-ps, Pot1b, Ephx2,
Ppp1r3b, Cstf3, Spdl1, B230214O09Rik, Aqp5, Elovl6, AA409368, MGC7817, LOC552904, D2Ertd612e, Mzb1, Slc39a10, AW549877, Msn, Ect2, Phxr4, Col9a1, Igkv8-30, Tuba8, Moxd1, Slc40a1, Arhgap11a, BC005685, Slc25a13, Ccna2,
Shcbp1, 4833414E09Rik, Acsl5, Ppbp, Zfp58, Galnt7, Casp2, Otop1, GM20120, Me1, Chi3l1, Slc43a1, Csn3, Nampt, Tgif1, Plod2, Heg1, C130057M05Rik, Lalba, Gemin4, Rps6ka6, Trf, B930068K11Rik, Mcm7, Adamts18,
Crym, Slc29a1, Agpat2, Acaa2, Slc25a1, Elovl3, Slc27a2, Hmgcll1, Atf1, Unc5cl, Ppp1r10, Slc22a5, Slc2a5, F630007L15Rik, Rrm2, Serpinb11, C130051F05Rik, Gpd2, D1Ertd75e, Pfkl, Folr1, Tfb2m, Esm1, Il1r2, Ndufs1,
Rad51, BC028789, Olfml2b, C130075A20Rik, 4633401B06Rik, Slc25a11, 9030425L15Rik, Lbr, Cd5l, Cenpm, Acsm3, Zbtb11, Ca2, Iglc2, Itgb3, P2rx5, Ahcyl1, AA409587, Cd209a

Down-regulated or lower (331):
1110002E22Rik, 1700012D01Rik, 1700052K11Rik, 2010320M18Rik, 2310076G05Rik, 5730411F24Rik, 6720407P12Rik, 9630013D21Rik, A130040M12Rik, Acta1, Actn3, Adamts5, Adh1, Adrb1, AI607873, Aif1, Alcam, Aldh1a1, Ampd1, Ankrd29, Ano8, Apobec1, Apol9b, Arg1, Arg2,
Arhgef37, Asb12, Atp1a4, Atp2a1, Atp6v1f, AV099323, Bahd1, BB144871, BC003331, BC029722, Bloc1s1, Bmx, Bmyc, C1rb, C79468, Casq1, Cavin3, Ccdc59, Ccl11, Ccl8, Ccn1, Cd300lf, Cd52, Cd99, Cdc42ep1,
Cdk5rap1, Cdkn1a, Cebpa, Cela1, Chchd6, Ckm, Ckmt2, Clca1, Cldn4, Cnksr1, Coro1a, Cpa2, Crtac1, Cryab, Csf2ra, Csprs, Ctsr, Cwc22, Cxcl14, Cygb, Cytl1, D430019H16Rik, Dcst1, Defb1, Dhdh,
Dhrs7c, Dkk2, Dmrt2, Dse, Dynlrb1, Eapp, Ecscr, Ehbp1, Ehd1, Eid2, Elmo3, Elob, Emc10, Eno3, Eps8l1, Eva1b, Fabp5, Faim, Fam107a, Fam20c, Fbxl14, Fbxo2, Ffar2, Fhit, Fkbp2,
Flot1, Folh1, Fsd2, Gamt, Gdpd5, Gfi1, Glis3, Gm10269, Gm11266, Gm14288, Gm15867, Gm15972, Gm3579, Gm6756, Gm8096, Gmpr, Gpatch4, Gpr155, Gps2, Gpx8, Gsc, Gstm2, H2-Q8, H2ac19, H2ac25,
H2bc22, H2bc4, H3c15, H4c3, Hbb-b2, Hebp1, Hmgb1, Homez, Hoxc4, Hoxc8, Hrct1, Hspa2, Hspb2, Hspb6, Hyi, Ido1, Ifi27l2a, Ifi27l2b, Ifitm2, Ift43, Ift74, Igsf6, Il2rg, Inmt, Itga7,
Kcnh2, Kcnj14, Klf14, Klra20, Krt10, Leng1, Lep, Lgals3, Lgals3bp, Lig4, LOC100041885, LOC100504676, Lrrc8d, Ltbp3, Ly96, Lypd6, Lypd6b, Map3k6, Mapk4, Matn2, Mblac1, Mcpt4, Mea1, Mest, Mlip,
Mmp12, Mmp15, Mnd1, Mogat2, Mpv17l2, Mras, Mrpl20, Mrps6, Mt2, Mterf2, Mtln, Mtres1, Mybpc2, Myh1, Myh4, Myl1, Myl4, Myl9, Mylpf, Nmi, Myo1c, Myom1, Myom2, Myom3, Myot, Naa38,
Naca, Ndufb10, Neb, Nelfe, Nenf, Nexn, Nfil3, Nkapl, Nnat, Nnmt, Nol3, Npr3, Nupr1, Oaf, Ofd1, Olfm1, Orm1, Os9, Otud1, Pcolce, Pet100, Pfdn1, Pgam2, Phgdh, Pin4,
Pink1, Pkig, Plscr2, Plvap, Pm20d2, Polr1has, Pomp, Ppp1r14a, Ppp1r8, Prelp, Prg4, Prr32, Prrg3, Psmb10, Psmb8, Pvalb, Rab13, Rab4b, Rai2, Rarres1, Rarres2, Rasd1, Rassf9, Rbm28, Rbmxl1,
Ret, Rgcc, Rgs19, Rnase2a, Rpl39l, Rps21, Rps4l, Rspo1, Rtn2, Rtn4rl1, Rtraf, S100a11, S100a6, S1pr5, Scand1, Selenow, Serf2, Serpina1b, Serpina3c, Serpina3m, Serpine1, Sap130, Sfrp5, Sftpd, Sgcd,
Six1, Slc16a12, Slc22a3, Slc2a13, Slc35f3, Slc66a3, Slc6a13, Smc2os, Smim26, Sncg, Snhg3, Snord104, Snrnp35, Snrpd1, Snta1, Socs3, Xdh, Sox6os, Spaca1, Spag7, Sprr1a, Srbd1, Srpx2, Sucnr1, Svip,
Synpo2, Tex11, Thbs4, Thsd7a, Thy1, Timp4, Tmem256, Tnnc2, Tnni2, Tnnt3, Tph2, Tpm2, Trim63, Tuba1a, Tuba3b, Tyw3, Tzmp1, Ubald2, Upf3a, Uqcc5, Vgll3, Wfdc2, Wfdc21, Zbtb16, Zbtb22,
Zfp119b, Zfp423, Zfp503, Zfp946, Znhit2

Gene list: Rarb KO mouse GSE19925 sample 2999
Study: GSE19925
